# MMP25

Organism: Homo sapiens
Source: Harmonizome dataset CM4AI KOLF21J CRISPRi Gene Perturbation Atlas
Set type: gene perturbation
Association: gene-gene perturbation associations by differential expression of gene A following perturbation of gene B
Measurement: gene expression by RNA-seq

matrix metallopeptidase 25. Proteins of the matrix metalloproteinase (MMP) family are involved in the breakdown of extracellular matrix in normal physiological processes, such as embryonic development, reproduction, and tissue remodeling, as well as in disease processes, such as arthritis and metastasis. Most MMPs are secreted as inactive proproteins which are activated when cleaved by extracellular proteinases. However, the protein encoded by this gene is a member of the membrane-type MMP (MT-MMP) subfamily, attached to the plasma membrane via a glycosylphosphatidyl inositol anchor. In response to bacterial infection or inflammation, the encoded protein is thought to inactivate alpha-1 proteinase inhibitor, a major tissue protectant against proteolytic enzymes released by activated neutrophils, facilitating the transendothelial migration of neutrophils to inflammatory sites. The encoded protein may also play a role in tumor invasion and metastasis through activation of MMP2. The gene has previously been referred to as MMP20 but has been renamed MMP25. [provided by RefSeq, Jul 2008] (NCBI Entrez Gene Database, 64386)

Increased expression (230):
C1QL4, ERAS, SPDYE6, RAET1G, SYCP1, TAS2R3, COL19A1, PIGZ, SLC6A18, ZNF19, NYAP2, TNFRSF13B, COX7A1, KLHL33, MIP, MYH13, ADGRG1, MSX2, HPR, CCR6, IRF8, CLDN2, PCDHB10, PCDHB11, PCDHB12,
DNAJC5G, COLEC11, GPR55, PKD1L1, BLK, TMEM100, GJB2, PAX8, PTH2, ARHGAP36, C6orf58, CEP295NL, ASB10, SLC30A4, OSGIN1, CNTNAP4, GPR52, ADGRE3, IGFL3, GNLY, CELF6, ANKRD23, TNFRSF6B, FOXA1, SLC35G5,
MBLAC1, SERPINE3, CCDC85A, FAM186B, SPMAP1, ELOA2, VXN, CLXN, TASL, CCN5, PMIS2, TENT5A, DERPC, PNMA8B, GOLGA6L7, ELFN2, CFAP206, TEX13C, CIMAP2, CIMIP4, FAM237A, CPNE8-AS1, KIF1C-AS1, LIPT2-AS1, DEFB109B,
SMIM45, GNG5B, H3C14, SEPTIN12, CCER2, SATB2, VN1R2, HTR3E, TAF1L, GATA6, NDP, PXDC1, TMEM117, C21orf91, LRRC73, MPPED1, GLIPR1L2, SLC12A3, FAM228A, TBX10, ADGRG2, BNC1, ZNF227, SLC2A5, MYZAP,
ADRB1, BDKRB1, MYEOV, ARMC3, DOK5, ZNF441, INSRR, TECRL, HSPA1L, NOX3, HDGFL1, EMX2, BPIFB1, GOLGA6D, AKNAD1, CPA6, TCP11X2, TRIM50, BTNL9, EXTL1, NXNL1, SUN3, AGR3, FOSB, NGB,
TIGIT, PCDHGB2, KRTAP5-11, RSAD1, SHOX2, DYDC1, EMP1, CAGE1, C2CD4B, PSG6, MRPS7, SLC25A31, SERPINB2, KCNA5, PCDHAC1, LRRN4, CLEC18A, ZNF831, BHLHA15, LHX9, PGR, CTSF, PCDHGA4, LMOD3, ART1,
MUC17, KLK9, UTS2B, LY96, FGR, ITGB3, TG, NLRP14, BRINP2, HMX1, CHRNB3, OIT3, ABCA4, FAM9B, KIAA1755, PCDHGA11, DHRS9, DSPP, ADAMTS19, OR6B1, HMX3, SP6, TRPV3, HAS1, NLRP10,
KCNE4, CRH, CPB2, PRSS36, S100A1, S100A5, MISP, MYO16, IL17D, IFITM10, GRIP1, TGM1, ABCD2, CYP2C19, TMPRSS15, TMEM156, PSMA8, SLC7A4, PGM5, NUTM2B, DNAH8, OXER1, MAEA, LPAR6, STX6,
RNF170, FGF22, AHNAK2, GRK7, TSHR, MAN1C1, DES, SPMIP8, C11orf16, ARL8B, DRC2, VMA22, ACTR1B, JADE3, COPZ1, DDX49, RAB3B, RBM26, FOXA3, NFAT5, SLMAP, ABCC6, RELCH, SLC8A3, VPS50,
MOB4, CCDC9, VPS51, DEDD2, SPIN1

Decreased expression (95):
- PNMA8C (PNMA family member 8C)
- HGD (homogentisate 1,2-dioxygenase)
- NME5 (NME/NM23 family member 5)
- LRRC55 (leucine rich repeat containing 55)
- LYNX1 (Ly6/neurotoxin 1)
- FBLN7 (fibulin 7)
- ARSI (arylsulfatase family member I)
- B3GALT2 (beta-1,3-galactosyltransferase 2)
- C1orf146 (chromosome 1 open reading frame 146)
- C2orf80 (chromosome 2 open reading frame 80)
- KCNE3 (potassium voltage-gated channel subfamily E regulatory subunit 3)
- HIPK4 (homeodomain interacting protein kinase 4)
- MFSD1 (major facilitator superfamily domain containing 1)
- LDHC (lactate dehydrogenase C)
- PLXNA3 (plexin A3)
- RAB7B (RAB7B, member RAS oncogene family)
- MSANTD1 (Myb/SANT DNA binding domain containing 1)
- ELMO3 (engulfment and cell motility 3)
- NXPH3 (neurexophilin 3)
- OR52H1 (olfactory receptor family 52 subfamily H member 1)
- C20orf204 (chromosome 20 open reading frame 204)
- LOC122539214 (Zinc finger protein LOC122539214)
- JPT2 (Jupiter microtubule associated homolog 2)
- OTOG (otogelin)
- KY (kyphoscoliosis peptidase)
- RPL23 (ribosomal protein L23)
- RPS5 (ribosomal protein S5)
- PELI3 (pellino E3 ubiquitin protein ligase family member 3)
- SFT2D1 (SFT2 domain containing 1)
- SLC22A1 (solute carrier family 22 member 1)
- GJD3 (gap junction protein delta 3)
- PRRT1 (proline rich transmembrane protein 1)
- PRB3 (proline rich protein BstNI subfamily 3)
- MTHFD1 (methylenetetrahydrofolate dehydrogenase, cyclohydrolase and formyltetrahydrofolate synthetase 1)
- ECT2L (epithelial cell transforming 2 like)
- UCN (urocortin)
- NAT16 (N-acetyltransferase 16 (putative))
- CCDC78 (coiled-coil domain containing 78)
- FBP1 (fructose-bisphosphatase 1)
- CDH15 (cadherin 15)
- HSD17B1 (hydroxysteroid 17-beta dehydrogenase 1)
- RPS21 (ribosomal protein S21)
- ABLIM3 (actin binding LIM protein family member 3)
- TEX19 (testis expressed 19)
- VSTM1 (V-set and transmembrane domain containing 1)
- ACSBG2 (acyl-CoA synthetase bubblegum family member 2)
- DLX3 (distal-less homeobox 3)
- FAM20B (FAM20B glycosaminoglycan xylosylkinase)
- MOG (myelin oligodendrocyte glycoprotein)
- CCNA1 (cyclin A1)
- HOGA1 (4-hydroxy-2-oxoglutarate aldolase 1)
- ZSCAN1 (zinc finger and SCAN domain containing 1)
- MMP3 (matrix metallopeptidase 3)
- BMX (BMX non-receptor tyrosine kinase)
- FSTL3 (follistatin like 3)
- FZD6 (frizzled class receptor 6)
- TARS2 (threonyl-tRNA synthetase 2, mitochondrial)
- TMEM86A (transmembrane protein 86A)
- DDX20 (DEAD-box helicase 20)
- CRYBB1 (crystallin beta B1)
- REEP1 (receptor accessory protein 1)
- HDAC3 (histone deacetylase 3)
- ENKUR (enkurin, TRPC channel interacting protein)
- STXBP4 (syntaxin binding protein 4)
- UBXN4 (UBX domain protein 4)
- SLC29A2 (solute carrier family 29 member 2)
- BUB3 (BUB3 mitotic checkpoint protein)
- ZNF124 (zinc finger protein 124)
- PTGR1 (prostaglandin reductase 1)
- WAS (WASP actin nucleation promoting factor)
- WNT3 (Wnt family member 3)
- SMIM24 (small integral membrane protein 24)
- SLC37A3 (solute carrier family 37 member 3)
- TRAPPC2 (trafficking protein particle complex subunit 2)
- ZNF114 (zinc finger protein 114)
- SLC16A4 (solute carrier family 16 member 4)
- DCAF12 (DDB1 and CUL4 associated factor 12)
- ZNF41 (zinc finger protein 41)
- N4BP2L1 (NEDD4 binding protein 2 like 1)
- CHST8 (carbohydrate sulfotransferase 8)
- TIMM13 (translocase of inner mitochondrial membrane 13)
- UCHL1 (ubiquitin C-terminal hydrolase L1)
- MBNL3 (muscleblind like splicing regulator 3)
- MKRN2OS (MKRN2 opposite strand)
- RPS27A (ribosomal protein S27a)
- FAM43A (family with sequence similarity 43 member A)
- CORT (cortistatin)
- RPL9 (ribosomal protein L9)
- RIN1 (Ras and Rab interactor 1)
- FOXJ3 (forkhead box J3)
- MMAB (metabolism of cobalamin associated B)
- MIIP (migration and invasion inhibitory protein)
- RGS22 (regulator of G protein signaling 22)
- MVK (mevalonate kinase)
- RABL6 (RAB, member RAS oncogene family like 6)
